Organism: Homo sapiens
Source: Enrichr library LINCS L1000 Chem Pert Consensus Sigs
Set type: genes differentially expressed after treatment with a drug or compound
Resource: https://maayanlab.cloud/sigcom-lincs/#/Download

Up-regulated or higher (245):
ACAA2, ACSL1, ADO, AKR1C3, ALDH1A2, ALOX5AP, AMACR, ANXA4, APBA2, APBB2, ATF5, ATP5MG, AZU1, BACH1, BGN, BHLHE41, BLNK, C2CD5, CA12, CACNA2D2, CADPS2, CAPN2, CASP3, CAVIN3, CCND2,
CCNF, CD14, CD200, CD70, CD93, CDC20, CDC42EP3, CDK14, CHEK1, CHI3L1, CHST2, CKAP4, CLEC11A, CLEC2B, CLIC3, COL1A2, COXFA4L2, CRABP2, CRIP1, CRYAB, CRYBG1, CTNND1, CTSZ, CX3CR1, DACT1,
DICER1, DKK2, DOCK4, DOP1B, DPYSL2, DPYSL3, DSG3, DUSP11, EFR3A, EGR2, ELANE, EMP1, EPHA3, EPN2, EVI2A, F13A1, FABP7, FEZ1, FHL1, FKBP14, FOXM1, FUBP1, FXYD3, FZD7, GALNT14,
GALNT3, GINS1, GNA15, GNAS, GREM1, GRK2, GRK5, GSPT2, GSTA4, HAS2, HBB, HDDC2, HEBP2, HIP1, HMGN3, HOXC10, HOXC6, HPN, IFI16, IFNAR1, IL1R2, IMPA2, INHBA, IPO13, JAG1,
KBTBD11, KCNJ16, KCNS3, KCTD12, KIF20A, KRT15, KRT19, LAT2, LBP, LMNB1, LPAR6, LRP2, LSM5, LY96, LYZ, MAGEA12, MAGED1, MAP7, MCM6, MFAP5, MGAT2, MGP, MMADHC, MMP2, MNDA,
MRPL9, MS4A6A, MSANTD2, MSL1, MTCL1, MXRA5, MYCL, NCAPD2, NCF2, NDRG3, NDUFS6, NFATC3, NLGN1, NREP, NRP1, NUDT1, OGFOD3, PAFAH1B1, PAK1, PAXIP1, PCNA, PDE4A, PDGFC, PDZK1, PLBD1,
PLCB1, POMZP3, POSTN, PPARG, PPP2R3A, PRDX2, PRKD3, PROCR, PRTN3, PTGIS, PUDP, RARRES2, RBBP8, RCBTB2, RFC2, RFC5, RGCC, RIN2, RNF128, RRM2, S100A6, S100A8, S100A9, SALL1, SCG5,
SCGB1D2, SCGB2A1, SCGB2A2, SDC1, SERPINA1, SERPINB5, SERTAD2, SETDB1, SFRP4, SIRPA, SKP2, SLC2A5, SLC3A1, SLC6A8, SMAD7, SOX11, SP3, SPINK1, SRGN, ST18, SULF1, SUMO3, SUV39H1, TAX1BP3, TBC1D1,
TCF4, TENM1, TFEC, TFF1, THEMIS2, THUMPD2, TM2D3, TM4SF1, TMPRSS3, TMSB15A, TNFRSF11B, TP53I3, TPK1, TPRKB, TRAK1, TRAPPC4, TREM2, TRIM29, TRIP13, TRMT61B, TTC39A, TXNDC9, TYMS, TYROBP, UBE3C,
UGT8, VBP1, VCAN, VOPP1, VPS28, VPS4B, VPS72, WDR7, WSB2, YBX3, ZFP36L2, ZFPM2, ZKSCAN7, ZNF22, ZNF329, ZNF423, ZNF43, ZNF586, ZNF665, ZNF83

Down-regulated or lower (245):
ABAT, ABCC5, ABCG2, ACTN1, ADH1B, AKAP12, ALOX15B, ANKS1A, ANXA3, AP1G2, APOD, AREG, ARG1, ARL6IP1, ARPP19, ATF3, ATF4, ATP6V1C1, AVPI1, AZIN1, BASP1, BBX, BCL2A1, BCR, BEX1,
BFAR, BIRC3, BPHL, BRD4, BST2, C3, C7, CALCOCO2, CARMIL1, CD3E, CDH1, CDKN2A, CHMP4A, CHP1, CLDN1, CLGN, CLU, COG7, COL2A1, CP, CPM, CPS1, CSGALNACT1, CSRP1, CTH,
CTSH, CXCL13, CXCL9, CYB561, CYP1A1, CYP51A1, DDIT4, DDX10, DDX3Y, DHCR7, DIO2, DLK1, DNAJA3, DNAJB1, DNAJB4, DNAJC12, DNAJC6, DNM1L, ECE1, EGR3, EIF5A, ELOVL2, ELOVL5, EMP2, EREG,
ETS2, FADS1, FAM171A1, FOS, FOSB, FUS, FYB1, G3BP1, GAS7, GCH1, GDF15, GGH, GLUL, GMDS, GMPR, GPRC5A, GPRC5B, GPX3, GREB1, HAL, HDAC1, HERPUD1, HLA-DQA1, HMGA1, HMGCS1,
HMOX1, HNRNPL, HSD17B4, HSPA1A, HSPB8, HSPH1, IDO1, IFI27, IFI6, IGFBP2, IGFBP5, IKZF1, IL6ST, IL7R, INPP4B, ITGB3, ITPR3, JUNB, KDM5D, KLK11, KLK7, KRT81, L1CAM, LAPTM4B, LCN2,
LGALS3BP, LGR5, LITAF, LOXL2, LRRFIP1, LTB, MATN2, MBP, MCOLN1, MIA, MLF1, MMD, MMP9, MSMB, MSMO1, MSX1, MT1E, MT1F, MT1G, MT1H, MT1HL1, MT1X, MT2A, MTHFD2, MYBPC1,
MYH10, NAV2, NBL1, NEBL, NPIPA1, NPY, NPY1R, NR2F6, NR4A1, NRIP3, NRN1, OLFM1, PACSIN2, PBXIP1, PCCA, PCDH9, PCK1, PCK2, PCSK2, PDE2A, PDK4, PDPK1, PDZD8, PER1, PFKFB3,
PHGDH, PHLDA1, PIP4K2A, PLD3, PLK1, PLP1, POLR2K, PPIF, PPM1H, PPP1R15A, PRELP, PRKAR2B, PRKCQ, PRSS8, PSAT1, PTP4A1, R3HDM2, RABGGTB, RAP2A, RDX, RHOBTB3, RNF167, RNF43, RNF5, RPS4Y1,
RPS6KA5, RUNX3, S100B, SAT1, SCML1, SELE, SELENOP, SELL, SERINC5, SERPINA3, SERPINA5, SERPINB9, SLC12A2, SLC15A2, SLC19A2, SLC27A2, SLC39A14, SLC3A2, SMOX, SORBS1, SORD, SPAG1, SPTBN1, SRC, STK3,
STOM, STX1A, SYBU, TAC1, TARP, TCF7, TCIM, TENT5A, TFPI, TFRC, TM7SF2, TPD52, TSPYL5, TUBB2A, TYR, UCP2, VCL, WFDC2, WWP1, ZBTB16

Gene set: Rolitetracycline
